# LJP009 MCF7 24H-CC-401-10

Organism: Homo sapiens
Source: Enrichr library LINCS L1000 Chem Pert
Set type: genes differentially expressed after treatment with a drug or compound
Resource: https://clue.io/

Up-regulated or higher (111):
- ABCC3 (ATP binding cassette subfamily C member 3)
- ACSL1 (acyl-CoA synthetase long chain family member 1)
- ADORA2B (adenosine A2b receptor)
- AKAP8L (A-kinase anchoring protein 8 like)
- ALDOA (aldolase, fructose-bisphosphate A)
- AREG (amphiregulin)
- ARL4A (ARF like GTPase 4A)
- AXIN1 (axin 1)
- BPTF (bromodomain PHD finger transcription factor)
- BRD2 (bromodomain containing 2)
- BRD4 (bromodomain containing 4)
- CAPN2 (calpain 2)
- CAV2 (caveolin 2)
- CDC42EP3 (CDC42 effector protein 3)
- CDKN1A (cyclin dependent kinase inhibitor 1A)
- CHERP (calcium homeostasis endoplasmic reticulum protein)
- CLEC11A (C-type lectin domain containing 11A)
- CLTB (clathrin light chain B)
- COCH (cochlin)
- CRISPLD2 (cysteine rich secretory protein LCCL domain containing 2)
- CRYBG1 (crystallin beta-gamma domain containing 1)
- CSRP1 (cysteine and glycine rich protein 1)
- CXCL8 (C-X-C motif chemokine ligand 8)
- CYTIP (cytohesin 1 interacting protein)
- DDIT4 (DNA damage inducible transcript 4)
- DEFA4 (defensin alpha 4)
- DHCR24 (24-dehydrocholesterol reductase)
- EMP3 (epithelial membrane protein 3 (MAM blood group))
- EREG (epiregulin)
- FOSL1 (FOS like 1, AP-1 transcription factor subunit)
- GADD45A (growth arrest and DNA damage inducible alpha)
- GLIPR1 (GLI pathogenesis related 1)
- H2BC21 (H2B clustered histone 21)
- H3-3B (H3.3 histone B)
- HCAR3 (hydroxycarboxylic acid receptor 3)
- HMGCS1 (3-hydroxy-3-methylglutaryl-CoA synthase 1)
- INHBB (inhibin subunit beta B)
- IRAK1 (interleukin 1 receptor associated kinase 1)
- JMJD6 (jumonji domain containing 6, arginine demethylase and lysine hydroxylase)
- LDLR (low density lipoprotein receptor)
- LGALS4 (galectin 4)
- LRRFIP1 (LRR binding FLII interacting protein 1)
- MAP1B (microtubule associated protein 1B)
- MICAL1 (microtubule associated monooxygenase, calponin and LIM domain containing 1)
- MPP1 (MAGUK p55 scaffold protein 1)
- MSMO1 (methylsterol monooxygenase 1)
- MT1E (metallothionein 1E)
- MT1F (metallothionein 1F)
- MT1G (metallothionein 1G)
- MT1H (metallothionein 1H)
- MT1HL1 (metallothionein 1H like 1)
- MT1X (metallothionein 1X)
- MTA1 (metastasis associated 1)
- MTCL1 (microtubule crosslinking factor 1)
- NAA15 (N-alpha-acetyltransferase 15, NatA auxiliary subunit)
- NPIPA1 (nuclear pore complex interacting protein family member A1)
- NPTX2 (neuronal pentraxin 2)
- NSDHL (NAD(P) dependent 3-beta-hydroxysteroid dehydrogenase NSDHL)
- NUP93 (nucleoporin 93)
- P3H2 (prolyl 3-hydroxylase 2)
- PCCA (propionyl-CoA carboxylase subunit alpha)
- PGLS (6-phosphogluconolactonase)
- PHLDA2 (pleckstrin homology like domain family A member 2)
- PIEZO1 (piezo type mechanosensitive ion channel component 1 (Er blood group))
- PKD1P1 (polycystin 1, transient receptor potential channel interacting pseudogene 1)
- PLAC8 (placenta associated 8)
- PLCB4 (phospholipase C beta 4)
- PLK2 (polo like kinase 2)
- PRR7 (proline rich 7, synaptic)
- RABEP2 (rabaptin, RAB GTPase binding effector protein 2)
- RBKS (ribokinase)
- RBM25 (RNA binding motif protein 25)
- RND3 (Rho family GTPase 3)
- RUBCNL (rubicon like autophagy enhancer)
- RXYLT1 (ribitol xylosyltransferase 1)
- S100A12 (S100 calcium binding protein A12)
- S100A2 (S100 calcium binding protein A2)
- S100A7 (S100 calcium binding protein A7)
- S100A8 (S100 calcium binding protein A8)
- SCAF11 (SR-related CTD associated factor 11)
- SCD (stearoyl-CoA desaturase)
- SCD5 (stearoyl-CoA desaturase 5)
- SFN (stratifin)
- SLC6A8 (solute carrier family 6 member 8)
- SMARCA4 (SWI/SNF related BAF chromatin remodeling complex subunit ATPase 4)
- SMTN (smoothelin)
- SPRR1A (small proline rich protein 1A)
- SQLE (squalene epoxidase)
- SQOR (sulfide quinone oxidoreductase)
- SRRM2 (serine/arginine repetitive matrix 2)
- ST6GAL1 (ST6 beta-galactoside alpha-2,6-sialyltransferase 1)
- TARP (TCR gamma alternate reading frame protein)
- TBC1D9B (TBC1 domain family member 9B)
- TCF3 (transcription factor 3)
- TCL1A (TCL1 family AKT coactivator A)
- TGFA (transforming growth factor alpha)
- THBS1 (thrombospondin 1)
- TIMP1 (TIMP metallopeptidase inhibitor 1)
- TMEM158 (transmembrane protein 158)
- TMEM45A (transmembrane protein 45A)
- TNFRSF12A (TNF receptor superfamily member 12A)
- TNNT1 (troponin T1, slow skeletal type)
- TOP1 (DNA topoisomerase I)
- TPM1 (tropomyosin 1)
- TUBB2A (tubulin beta 2A class IIa)
- USP22 (ubiquitin specific peptidase 22)
- VCAN (versican)
- VCL (vinculin)
- YBX3 (Y-box binding protein 3)
- ZNF91 (zinc finger protein 91)
- ZYX (zyxin)

Down-regulated or lower (114):
- ADAMTS1 (ADAM metallopeptidase with thrombospondin type 1 motif 1)
- ADH5 (alcohol dehydrogenase 5 (class III), chi polypeptide)
- AHR (aryl hydrocarbon receptor)
- AKR1C1 (aldo-keto reductase family 1 member C1)
- AKR1C2 (aldo-keto reductase family 1 member C2)
- AKR1C3 (aldo-keto reductase family 1 member C3)
- ARMCX2 (armadillo repeat containing X-linked 2)
- ARMCX3 (armadillo repeat containing X-linked 3)
- BASP1 (brain abundant membrane attached signal protein 1)
- BEX3 (brain expressed X-linked 3)
- BEX4 (brain expressed X-linked 4)
- BHLHE41 (basic helix-loop-helix family member e41)
- C14orf132 (chromosome 14 open reading frame 132)
- C1S (complement C1s)
- CADM1 (cell adhesion molecule 1)
- CAPN3 (calpain 3)
- CCNE2 (cyclin E2)
- CCNF (cyclin F)
- CDCA4 (cell division cycle associated 4)
- CDK1 (cyclin dependent kinase 1)
- CIRBP (cold inducible RNA binding protein)
- CLDN3 (claudin 3)
- CLTA (clathrin light chain A)
- CPE (carboxypeptidase E)
- CTSK (cathepsin K)
- CXCL14 (C-X-C motif chemokine ligand 14)
- DEPTOR (DEP domain containing MTOR interacting protein)
- DNAJC12 (DnaJ heat shock protein family (Hsp40) member C12)
- DPT (dermatopontin)
- DTL (denticleless E3 ubiquitin protein ligase adapter)
- EAPP (E2F associated phosphoprotein)
- EFHD1 (EF-hand domain family member D1)
- ENPP2 (ectonucleotide pyrophosphatase/phosphodiesterase 2)
- EPHA3 (EPH receptor A3)
- ESR1 (estrogen receptor 1)
- FABP5 (fatty acid binding protein 5)
- FAM107A (family with sequence similarity 107 member A)
- FCGBP (Fc gamma binding protein)
- FIS1 (fission, mitochondrial 1)
- FMO5 (flavin containing dimethylaniline monoxygenase 5)
- FOLR1 (folate receptor alpha)
- FRZB (frizzled related protein)
- GATA3 (GATA binding protein 3)
- GEM (GTP binding protein overexpressed in skeletal muscle)
- GINS1 (GINS complex subunit 1)
- GNG11 (G protein subunit gamma 11)
- GNPDA1 (glucosamine-6-phosphate deaminase 1)
- GPNMB (glycoprotein nmb)
- HACD3 (3-hydroxyacyl-CoA dehydratase 3)
- HADH (hydroxyacyl-CoA dehydrogenase)
- HEBP1 (heme binding protein 1)
- HES1 (hes family bHLH transcription factor 1)
- HILPDA (hypoxia inducible lipid droplet associated)
- HLF (HLF transcription factor, PAR bZIP family member)
- HPGD (15-hydroxyprostaglandin dehydrogenase)
- HSPA1A (heat shock protein family A (Hsp70) member 1A)
- IFI44L (interferon induced protein 44 like)
- IFIT1 (interferon induced protein with tetratricopeptide repeats 1)
- IGF1R (insulin like growth factor 1 receptor)
- IGL (immunoglobulin lambda locus)
- ITM2A (integral membrane protein 2A)
- LRIG1 (leucine rich repeats and immunoglobulin like domains 1)
- MAGT1 (magnesium transporter 1)
- MAPT (microtubule associated protein tau)
- MBP (myelin basic protein)
- MDK (midkine)
- MELK (maternal embryonic leucine zipper kinase)
- MGP (matrix Gla protein)
- MUC16 (mucin 16, cell surface associated)
- MYBPC1 (myosin binding protein C1)
- NET1 (neuroepithelial cell transforming 1)
- NUSAP1 (nucleolar and spindle associated protein 1)
- PACSIN3 (protein kinase C and casein kinase substrate in neurons 3)
- PBX1 (PBX homeobox 1)
- PCLAF (PCNA clamp associated factor)
- PDCD4 (programmed cell death 4)
- PDGFRL (platelet derived growth factor receptor like)
- PFN2 (profilin 2)
- PRR15L (proline rich 15 like)
- RAB11FIP1 (RAB11 family interacting protein 1)
- RAD51AP1 (RAD51 associated protein 1)
- RNASE4 (ribonuclease A family member 4)
- RRM2 (ribonucleotide reductase regulatory subunit M2)
- SEC22B (SEC22 homolog B, vesicle trafficking protein)
- SFRP4 (secreted frizzled related protein 4)
- SLC19A2 (solute carrier family 19 member 2)
- SLC29A1 (solute carrier family 29 member 1 (Augustine blood group))
- SLC75A1 (solute carrier family 75 member 1)
- SNX5 (sorting nexin 5)
- SPDEF (SAM pointed domain containing ETS transcription factor)
- STAT1 (signal transducer and activator of transcription 1)
- TACSTD2 (tumor associated calcium signal transducer 2)
- TCEAL9 (transcription elongation factor A like 9)
- TCN1 (transcobalamin 1)
- TFAP2A (transcription factor AP-2 alpha)
- TFPI2 (tissue factor pathway inhibitor 2)
- TMED10 (transmembrane p24 trafficking protein 10)
- TMEM243 (transmembrane protein 243)
- TMPO (thymopoietin)
- TOP2A (DNA topoisomerase II alpha)
- TPD52L1 (TPD52 like 1)
- TSPAN13 (tetraspanin 13)
- TSPAN6 (tetraspanin 6)
- TXNDC9 (thioredoxin domain containing 9)
- UBE2A (ubiquitin conjugating enzyme E2 A)
- UBE2C (ubiquitin conjugating enzyme E2 C)
- UCP2 (uncoupling protein 2)
- VCAM1 (vascular cell adhesion molecule 1)
- VGLL4 (vestigial like family member 4)
- VLDLR (very low density lipoprotein receptor)
- VPS72 (vacuolar protein sorting 72 homolog)
- WFDC2 (WAP four-disulfide core domain 2)
- XBP1 (X-box binding protein 1)
- ZWINT (ZW10 interacting kinetochore protein)
